Genes Down-Regulated In Sst/Npy-expressing Interneurons Of R6/2 Vs WT PMID32681824
Homo sapiens, Enrichr library HDSigDB Human 2021

Study: PMID:32681824
Set type: gene signatures collected for Huntington's disease research
Resource: https://www.hdinhd.org/

Genes (235):
ABLIM3, ACAT1, AFF2, AHI1, ALK, AMMECR1, ANKRD24, ANKRD6, ANO4, APBA2, APOO, ARRB1, ASTE1, ATP11B, ATP2B1, ATP2C1, ATP5PO, ATXN1, BAIAP3, BASP1, BCL11B, BIN1, CACNA2D1, CAMKK2, CAMTA1,
CCAR1, CDH11, CDH13, CHRM2, CHSY3, CIT, CKB, CLSTN2, CMIP, CNTN4, COG5, COL25A1, COLEC12, COPG2, CSMD2, CSPG5, CST3, CTDSPL, CYGB, DACH1, DAPK1, DGAT1, DGKB, DLGAP1, DLGAP2,
DNAH9, DNAJC6, DOCK10, DOCK7, DTD1, DTNB, ENAH, EPHA10, EPHA4, EPO, FAM110B, FAM135A, FAM222A, FGFR2, FLI1, FNDC1, FOXP1, FRMPD4, GARNL3, GAS7, GHR, GLP2R, GNAS, GNG2, GOLM2,
GPR88, GRIN2A, GSDME, GSK3B, HACD4, HAP1, HDAC4, HDAC9, HHIP, IFT88, IGSF21, INTS8, IQGAP1, JAKMIP1, KAT6A, KCNC1, KCNC2, KCNG3, KDM4C, KHDRBS3, KIAA0825, KIF1A, KIF21A, KLHL32, KMT2C,
KPNA3, LARGE1, LMO3, LMO4, LMTK3, LRRC7, LUC7L2, MACROD1, MAGI1, MAGI3, MAN1A1, MAP7D2, MAPK10, MCC, MEF2C, MPP7, MSI2, MT-ND2, MT-ND4, MYO5A, MYO5B, NCALD, NCOA1, NDFIP1, NELL2,
NETO1, NFASC, NIPSNAP1, NLK, NMNAT2, NNAT, NOS1, NPY, NTM, NTN4, NYAP2, OLFM2, OTOF, OXCT1, P2RY14, PAM, PCP4, PDE10A, PDE8A, PDE8B, PEG3, PFKP, PGRMC1, PHF24, PHLPP1,
PIK3CB, PLCB4, PLCL2, PMEPA1, PPIB, PPP3CA, PRKCE, PTN, PTPRD, PTPRN, PTPRN2, PTPRS, PTPRT, QKI, RALGAPA2, RALYL, RAP1GAP, RAPGEF4, RAPH1, RARB, RASSF3, RB1, RBFOX1, RERE, REV3L,
RFX7, RGS17, RGS7BP, RIMS3, RIMS4, RIPOR2, RORA, RPH3A, SCFD2, SCG2, SETD2, SGMS1, SIL1, SLC22A17, SLC25A23, SLC44A5, SLC6A1, SNX21, SORCS1, SOX6, SPAG5, SPOCK1, SPTBN4, SRGAP1, SRSF7,
SSBP4, SST, ST3GAL4, ST6GALNAC2, STMN1, STRBP, STX5, TACR1, TBC1D30, TCP11L1, TEF, TMEFF2, TMEM132B, TMEM132C, TMEM132D, TMEM191B, TMEM191C, TNRC18, TOX, TOX3, TRAF3IP2, TRAPPC9, TRIM9, TRPC7, TTC21B,
TXNDC16, UHRF2, UPP2, USP29, UVRAG, VMP1, WWC1, ZBTB20, ZMIZ1, ZNRF2
